Set: CRCGN017_MCF10A.WT.HP_24H:I16
Species: Homo sapiens
Database: Harmonizome dataset Carcinogenome Chemical Perturbation Carcinogenicity Signatures
Description: xylene mixture (60% m-xylene, 9% o-xylene, 14% p-xylene, 17% ethylbenzene) 96.8 um perturbation at 24 h in MCF10A.WT.HP (Carcinogenome)
Set type: small molecule perturbation
Association: gene-small molecule perturbation associations by differential expression of gene following small molecule perturbation
Measurement: gene expression by L1000 assay

Increased expression (27):
GNAI1 MYLK PRAF2 IGF2BP2 IGHMBP2 KIF5C SLC35A3 MSRA RXYLT1 IRS2 COQ8A SLC5A6 KRR1 CCNF DES NFATC3 NOSIP GOLM1 NDFIP1 FOXO3 B4GALT2 DBN1 SCML2 MYC PUS7L
FLNA TROAP

Decreased expression (46):
DSG2, OXA1L, PCNA, SGK1, RNF167, AKR7A2, TIMM17B, COPS7A, HOXA5, ARID4B, TRIB3, MAVS, AKR7A3, CDS2, DNAJA3, ACAA1, PANK2, DDRGK1, MTERF3, LINC02762, SLC6A3, TMEM230, IDH3B, FOSB, NSFL1C,
EMC2, RGS2, CDK5, PSMB5, ZNF133, INSIG1, DUSP14, DZANK1, MFAP1, GPR137B, CENPB, ARHGAP8, SLC6A14, SFTPD, SNX5, SNRPB, KIF16B, LOC102724428, GBA1, FKBP1C, CSNK2A2
